Gene list: GSE57871 1 V 9 VORINOSTAT HUMAN (part 2 of 2)
Species: Homo sapiens
Database: Enrichr library RummaGEO DrugPerturbations 2025
Study: GSE57871
Set type: genes differentially expressed after treatment with a drug or compound
Resource: https://rummageo.com/

Down-regulated or lower, continued:
SMYD2, CCDC117, TAF1D, NRDE2, TJAP1, SERPINH1, SEC61A1, ARL5B, UBAP2L, RRM1, VMA12, PPM1D, NRBP1, BOK, PWP1, SRSF6, SOD1, IPO5, DDX42, NFKB1, ENTR1, HDDC2, MDFI, ZFX, MSANTD3,
MEF2C, KNOP1, CCDC174, GSPT1, ZWILCH, KLHL18, RNF14, SLC35D1, DUSP14, CTSA, PHF5A, KANSL2, LTAP1, RPAP2, SEC14L2, MYCBP2, DPP9, TVP23B, RAB18, TRPC4AP, PARVA, ARB2A, DECR2, RPL22, SLC35H1,
PARL, RBM7, GOSR1, TMBIM6, RHOD, MYL9, SNX12, WDR75, LRRC57, APOBEC3C, DDX54, ABCE1, METAP2, IFIT3, TIMM8A, TMEM214, ATF5, RPL7L1, RNF7, PARVB, PRKAR1B, NGDN, TACR1, MYL6, NECTIN3,
RAB22A, M1AP, PCID2, FAM216A, IP6K1, BRPF3, RPS12, NKIRAS1, SNRPA1, PLS3, HYPK, POLGARF, RUFY2, TLK2, ZNF485, TMEM168, TM9SF4, FBXO6, ZNF267, MTHFD1L, ZNF777, RIPK1, AVEN, FAM171A1, VKORC1L1,
PRKACB, RNF115, ZMYND11, WDR45B, CASP8, SLC12A9, MRPL32, DHX34, SCARA3, ZCCHC3, PEX26, HSPE1, CRBN, SLC7A5, PSMD11, SYK, GLMN, PSMD4, ANAPC13, HS6ST2, ERP29, SMARCB1, RNF6, CFAP97, WIZ,
DDX56, SLC38A5, ZNF496, USP24, CERS2, PCBD1, ANKMY2, XRCC5, SPINDOC, DDX6, EIF3I, ACY1, NPEPL1, ILF3, UBQLN2, PHLDA3, TENT5A, MED23, XRN2, ARTN, ERGIC3, MKX, ZNF776, ARRDC2, SEC62,
ZNF22, EIF4A1, TFPI, RPIA, SLC12A7, FKBP4, CISD2, TNFRSF10A, EIF2S2, DCTD, NME1, VPS35L, RRP15, UBE2K, TRMT61A, SLC25A13, RPSA, DNAJC2, TRIM16, SLC35D2, WDR74, MEMO1, TMEM109, TCP1, TRIM5,
LAD1, PTCD3, ODAD2, PPIP5K2, TIMM17B, BMS1, PDIK1L, EXOSC8, MTREX, DEAF1, UHMK1, PRR13, PSMA4, SLPI, PPP2R1A, TM9SF1, HSD17B11, UBQLN4, VMA21, NETO2, PSMB10, TPM4, CDX2, UTP23, METTL1,
NIPAL1, ZBED5, HLA-C, PDP2, PWP2, ETS2, ZNG1A, GMFB, MAPK13, DFFB, HMGB2, PANX1, TNK1, AMOTL2, RTCA, ABRAXAS2, VCF2, MZT2A, HNRNPF, ACBD5, STAG2, RANBP6, PABPC4, CCT2, SARNP,
FXN, GET3, TLCD3A, YARS2, TSR1, CYBRD1, ERI1, EIF2S3, POLR2D, SNRPD2, GNL2, PAIP1, WDR77, ATIC, SNU13, RHOB, ATP5F1E, SLC35G1, SERINC5, IMPDH2, MDM2, HNRNPA0, PSAT1, B4GALT3, YWHAE,
SRRD, RRP12, METTL15, EPC2, NUBPL, TFCP2, CAV1, RBM4B, FUCA2, ZBTB1, NDUFAF4, PNO1, ECHDC1, MYO19, TARBP2, SEC23A, SACM1L, SLC10A3, PARP4, ARID1B, JADE1, RNF149, URI1, POGLUT3, RCC1L,
RBM8A, HECTD1, ACAD11, GOLM1, YAP1, SDR42E1, ERAP1, PRPF39, ADSS2, RAB3GAP1, NIPSNAP3A, ERVMER34-1, BCLAF1, TMEM123, GTPBP10, GFM1, CWC15, MTMR9, ALDH9A1, MRPL19, SACK1H, RPF2, PRDX5, MACROH2A2, SMOX,
SRPRA, PLRG1, ACOD1, MAGEA3, ALG12, UBE2J1, P3H4, ZUP1, EMB, RHOA, LSM14A, DDTL, TMEM201, DBR1, IVD, EVA1C, LDHB, MYD88, GTF2H1, TSTD2, TMEM127, RIPK2, GPATCH3, ATXN2L, TUFM,
HNRNPK, CRPPA, AHCY, YTHDF1, XPOT, TMPO, GNPDA1, EPDR1, HOXA9, ENO1, PRDM4, DDX19A, NAGPA, SNRNP35, SHLD2, HOXA10, SRSF1, DHRS7, DARS1, POLR1H, SH3BGRL, NMI, SAMD10, PPP4R3A, DTD1,
PANK1, DHX37, MRPS9, RBMXL1, DESI2, EMILIN2, MRPL47, CDC123, EZH2, DICER1, UBIAD1, AKR1B10, MRRF, POLR3B, ZBTB35, SLC19A1, CARD8, PCDHGA10, PEMT, TAF9B, TGFBRAP1, SLC5A6, ZNF286A, TSEN15, SLC25A38,
FBL, COMMD2, SPAST, ESD, SLC1A3, PCGF6, MRPS2, TMBIM4, ZNF680, AK8, MCPH1, MCRS1, TMEM64, THAP12, TCEAL4, APTX, CD164, DDX39A, RAB43, ZXDB, WLS, NSUN4, HTR7, RGS16, ANXA3,
NQO1, TMEM43, UCK2, DDX27, ADSL, SMIM10L1, HSBP1L1, DDX20, PSMA1, IP6K2, ISCA1, RAVER2, TAGLN, POLR3F, BTG3, EIF3L, UBE2D1, ZBTB6, LAMTOR1, YWHAQ, TTC27, CD63, RCE1, SCAF8, ATAD1,
RNF103-CHMP3, SPAG7, MRPL36, METTL5, CMTR2, TRPM2, LSM2, AP2B1, WTAP, SMNDC1, TWNK, ADAR, TARS1, EPRS1, SLC25A26, MTHFD2, FBXL14, ZSCAN29, TNFAIP8L2-SCNM1, EID2, QTRT2, DCTN4, LRRC41, PPIA, CTSC,
TMEM87A, AKR1A1, ARL16, FAM219B, BRMS1L, HNRNPA3, ATP13A1, UBXN8, PPIL2, CTPS1, NCS1, BIK, TYW2, APH1A, CCT3, REEP5, BBC3, C21orf91, TMEM268, MANBAL, USP5, UNC93B1, NOC3L, PPP2R1B, C19orf33,
UQCRFS1, SYPL1, MRPL35, PON2, NSMAF, NADK, RSRC1, ZNF32, RPL11, ALG6, DPEP3, FKBP3, GFUS, RAMP1, PSPC1, SRSF3, SLC37A1, TIMM44, CNN2, NT5DC1, POLE3, MB21D2, PFN2, UFC1, FANCL,
U2SURP, ARHGAP1, C1QTNF6, TIMM22, ENOX2, MATR3, SETD7, AJUBA, NAXD, HMGB3, SRSF4, GPHRA, FTH1, MRPS35, RPL6, TTC19, USF1, MAP3K4, PEF1, SOAT1, HNRNPR, GARS1, RBMX, NMD3, ORMDL1,
PAFAH2, LETM1, DYNC1LI1, ZNF614, CLDN15, SMARCE1, RAB12, ADAT2, TRAPPC12, MAP3K20, COPS4, SLC25A6, RRP1B, SMU1, QRSL1, STOML2, CLINT1, PSMD7, TMEM131L, ZNF518A, SNRPE, ABCB7, CUL4A, CMPK1, SYDE1,
CAPN2, VDAC2, ZNF146, FASTKD3, DNAJA1, BUB1B-PAK6, ABCF2-H2BK1, PFN1, IMPDH1, MPHOSPH6, TSEN2, CANX, GSTO2, MYOF, VPS72, POM121, PDCD5, ELAC2, GRPEL1, LSM8, PARK7, TOPORS, RPRD1B, PSMB6, SCRN1,
ACSF3, COPS5, EIF3F, DBNDD2, SLC10A4, SPRYD4, CCNT2, ZPR1, USP13, DCTN5, ZNF202, NUP35, KLHL15, DUS3L, CSPP1, MFSD12, MARVELD2, IARS1, BAX, B4GALT2, IMP4, DOHH, RND3, CRLS1, AEN,
RSL1D1, KEAP1, POLR3C, EEF1B2, NAT9, MLLT6, UXT, YTHDF3, APRT, ATP5F1A, EOGT, DPH1, SNW1, EIF2A, GNAS, FMC1-LUC7L2, AHSA1, POLR1B, CD99L2, SLC25A22, TFE3, LARS1, DRAM2, SIRT1, MVB12B,
SLC29A1, PRMT7, C15orf40, PPRC1, HTATIP2, DPH5, NEU3, TMPRSS4, U2AF2, TAF9, TIA1, PIGT, NAA50, BDH1, NVL, RPN1, NFKBIB, C1GALT1C1, HOXB8, CEBPD, MTIF2, THOP1, AKT1S1, ZKSCAN8, RTRAF,
ZNF326, NDEL1, AMMECR1L, SERP1, HTRA3, ZBTB8A, MARCHF5, COX7C, AGK, SYCP2, LRRC8B, DIMT1, DHX30, DNAJC11, SIGMAR1, NFKBIA, MGAT4B, TMBIM1, TXNDC12, METTL8, TRIM25, DUS2, SLC12A8, RAMAC, URB2,
LRFN4, BTF3L4, IFRD2, LTBR, ADAM21, DPH7, CYREN, SREK1IP1, CTNS, MGRN1, BECN1, ENOPH1, CCNJ, S100A11, SMAD1, GAA, BABAM2, NOP10, MRPS27, UTP6, PDZD11, GLUL, RIOK1, DPF2, ALG3,
CEBPA, CCNG1, PRKX, PLP2, PSMC3, NIP7, DDRGK1, ZNG1E, SLC16A1, NAA25, GNPDA2, RRP36, RPS6KA4, RYK, RMP64, THAP4, ANAPC1, PA2G4, VPS25, RPL30, ZNF711, SEPTIN8, THAP3, TOMM7, DDX3X,
TOR1AIP1, FAM13A, CCT7, INTS10, NDUFAF5, SAFB2, ADI1, HNRNPA1, TFAP2E, LRRC8D, M6PR, SACS, URGCP, FCHO2, TP53, PRKRA, HINT1, RPLP1, HCCS, PPIF, KCTD3, PEPD, SLC25A19, CDK4, POLR1F,
WBP11, PYURF, PRMT1, CHD1, PIGW, INPP5E, PDCL3, TMTC4, NDUFAF2, CCT6A, AIFM2, HDGF, SRSF7, ZDHHC4, MRPL9, TCF25, TFRC, ALG13, CCDC137, RPL27A, CRCP, USP7, PRCC, BTBD6, SLC9A3,
FBXO30, MCCC2, MMADHC, SMG9, NIFK, ECI1, CFAP73, GPAT4, PRDX3, NANOS3, ACIN1, THOC6, CDK6, NUDT13, TDP2, DPH2, EIF3E, STEAP3, SMAGP, ALDH16A1, FIZ1, LAPTM4B, NAT10, ARF4, RPP40,
ARL2BP, SETD1B, TRIM14, TEF, SRI, TMEM39B, C11orf24, RIOX2, ING5, BEND6, GTF2H2C, SCO1, EWSR1, PCDHB16, TMEM101, URB1, ZNF100, ARL14EP, IPO7, TBC1D30, PSEN1, GART, FAM168B, MAN2A1, ZC3H12C,
GTPBP6, UPF1, SSB, NUP42, NCBP3, PRDX4, OCIAD1, BTN3A3, CHD1L, NOP14, RPL7, OGFOD1, MCM3, SOCS6, PBRM1, PAK1IP1, PUS7L, SNRNP40, LRRC59, ARPC3, SLC35F2, PSMF1, DNAJC5, KRR1, KRI1,
AAR2, TTLL12, FARSA, EEF1G, WDR82, DRAM1, TP53I3, RAB35, PPY, CDC37L1, NAF1, BKGD, NDUFAF6, CTNNB1, HNRNPUL1, PMEPA1, WDR41, ISOC1, VPS36, ZCCHC10, TRMT2B, L3MBTL2, SRMS, NDUFA10, GPATCH4,
CSTB, CCDC25, SRPRB, EMG1, MED24, ITGBL1, BET1L, NDUFS6, DECR1, ST7L, TLCD1, KLHL42, FAAP100, ATP5MC1, SP140L, SEMA4C, GSTP1, DPY19L4, ZFP36L2, DARS2, ATAD3B, ZNF33A, MACROH2A1, MTCH2, SLC35B1,
SORBS3, PPP1R8, RBSN, HAPSTR1, UBE2E1, FOXJ2, PHKA1, PSMB5, RASL11A, ZC3HAV1, RPS27A, SUCLG2, CLPTM1L, SLC25A5, SH2D4A, NGRN, NOB1, ENY2, SLC25A24, CCT5, FAIM, LRSAM1, ST13, NCBP2, ELP2,
DPY19L3, CPNE7, QTRT1, ITPRIPL2, MSRB3, TRIM65, ZNF296, RTL8A, ANAPC15, HMGN4, ADGRF1, TRIM23, RIMOC1, DENND11, IMMP2L, RPS27, FAM217B, AIMP1, UBE2D3, SUPV3L1, EIF3J, GSTK1, HSPA9, GATB, RBBP9,
TFDP1, ECPAS, CLUH, GTF3C3, NELFCD, FEM1C, PSMB2, ZNF644, ZNF3, TAF2, CS, TRAF4, BLMH, PPM1F, FSAF1, C2CD5, GNG11, ATP5MJ, YIF1A, HDHD5, C1QBP, SMARCD1, ALDH3B1, STT3A, LUC7L2,
PATZ1, DHRS4, NDUFS2, RPL4, AKT2, ZNF567, KLHDC3, NSMCE1, DDX18, COA3, PAWR, RABEPK, EIF2AK4, AKAP8, TOMM6, ZNF358, DDX5, UBE2Z, PAICS, DIS3L, DCAF13, IBTK, SNF8, RRN3, CSDE1,
ABCC4, MRPS16, UBE2Q2, ATP11C, HACL2, CASP3, NOL11, TRIB3, ZNF761, RCHY1, FLII, ARL4A, RELA, PLIN2, THOC7, KMT5A, SESN2, DCPS, SMG5, USP36, NAA60, RBM22, MOB4, PNN, PTBP1,
FCF1, CDK2AP1, SHISA5, LANCL2, RBM3, NDUFB4, SDHAF2, OGFRL1, CPSF4, NFATC2IP, PRMT6, RPLP0, SLC9B2, SRSF8, BAG2, NSUN2, POLDIP2, AUP1, CPSF7, GAR1, IQCB1, NCOA4, RPS26, NMT1, TYW3,
PPP1R14B, TAPBP, C8orf76, GINS3, GLO1, GPBP1L1, USP3, DAZAP2, TERF2IP, CUL5, TAPT1, WEE1, MRPL39, SNRPC, NPEPPS, NDUFB11, C1orf122, CDC42SE2, KDM2B, MARVELD1, DCP1A, PARP9, MTMR2, STX18, GBE1,
NUP205, RCC1, ARFGAP2, NR1H2, ZBED4, SEPTIN7, MISO1, PGAP4, IRAK1, NUTF2, CALD1, MYNN, ANAPC7, PNKD, PHGDH, EMC1, SMIM12, DMKN, CARNMT1, PTPMT1, ZFP91, EI24, ERGIC2, CCT8, CYB561A3,
TTLL4, METAP1D, PHB1, F12, C11orf98, PSMG4, APEX1, GEMIN4, TUBB, PPID, RPLP2, CFL2, BUD23, PARP14, TAX1BP3, EIF3H, NUBP2, RWDD4, PCNX4, EIF4G2, STK38L, ATP9A, ATP5MC2, ZNF383, UBE3A,
BYSL, PKN2, TCERG1, MAPK1IP1L, P2RX5, ZNF124, TOMM40, GTF3A, TMEM222, FRMD8, C8orf33, MTPAP, ZNF714, ZNF574, TRMU, ZC3H7B, NONO, ATPAF1, S100A10, CUTC, MAIP1, CAMKK2, MTARC1, LRRC8A, AASDHPPT,
FZD6, MTERF3, ADH5, MTERF4, STK26, UTP18, RBBP7, ZMPSTE24, MCM9, AMBRA1, BFAR, NCSTN, ANP32B, SLC38A1, UTP4, TMED5, INTS15, MRPL3, MRS2, MGST2, ADGRL2, MYO1E, TIMM21, INTS14, PHF11,
SDAD1, MRPL54, MRPL11, NUP54, PBDC1, MBTD1, SRP14, RCN1, SUPT7L, PEX19, GALR2, BTBD1, NLE1, SF3A3, SEM1, MAP2K7, NPM1, IL27RA, GTF3C6, ATP5MF, U2AF1, TATDN1, FADS2, JUN, SSU72,
COLGALT1, UBTF, ALG8, MED6, RDH11, PHF10, DDX1, NOP53, CABLES1, PUS7, SFXN4, NXT1, TYMS, VAV1, CRTAP, ELOA, JTB, TIMELESS, LPAR1, SLC7A6OS, PPIH, PEBP1, TMX3, YBX1, SARS2,
CSE1L, FBXW2, LMNB1, RPP21, PTGES3, AP5S1, POLR2M, TOP1MT, ZNF552, SLC7A6, IST1, TM4SF18, YY1, ABHD5, AP4S1, POLR1G, SH3GLB1, ZNFX1, PIGY, ZNF282, RBM38, NAA20, NUDT3, BLCAP, ZYX,
CCNQ, TLK1, MAZ, NCK1, UBAC2, CORO7-PAM16, AP1G2, DGUOK, KLHL21, TMX2, ICE2, ABCF2, SORD, ZNF195, PCNP, GRID1, PPP2R2A, MMAB, PABPC1, MFAP2, P3H3, NDUFS3, BANF1, CCDC97, COPZ1,
CBFB, DPM2, PUS1, NME6, KDM8, CYB561D1, GLS2, DNAJC7, NDUFB9, UEVLD, PMF1-BGLAP, G3BP1, ZBTB33, ACD, UTP20, TNPO2, CPVL, SLC27A2, GNG12, CLCC1, DNAJB14, MCM5, RIN3, NLRP2, TRIM28,
ALG1, CLOCK, MRPL15, BRK1, ERLIN1, SELENOI, TRIT1, AIRIM, TMEM216, ALDH18A1, SCAMP1, CLTA, ZNF24, LUC7L3, RNF125, DYRK2, LAP3, SMYD5, RDH10, NAA15, ANGEL2, KCTD15, CUL1, RNASE3, TBK1,
DNPH1, RPS27L, RAB21, IRX4, QDPR, WDR3, CTBP1, ASNS, VCP, PRKAR1A, GNPNAT1, SLC25A30, SNAPC5, PFKFB3, SSR4, SPIN2B, UIMC1, MRPL23, YOD1, EXOSC1, ATE1, NSA2, SPG21, HNRNPU, MAML1,
MIB2, DKC1, AP4B1, PSMD5, ADGRA3, ACTR2, MRPL45, SIAH2, TMEM147, FBXO7, TRIM13, COX5A, MARS2, ZDHHC16, RCC2, NSUN3, HNRNPL, SEPHS1, TAF11, FOSL1, VPS52, RAI1, C19orf12, TSLIG3A, DCAF8,
SCAMP4, DTWD1, PLAGL1, TRNT1, MLKL, FBXL3, PPT1, C11orf58, B4GALT7, RRS1, MOGAT1, TOR1A, EIF2D, GALNT15, VRK1, RASA2, EIF3M, GOLPH3, PTDSS1, MAEA, TOR3A, KHSRP, LDHA, ZNF274, POGK,
TAF5L, TWF1, RIOK2, TENT2, RPL14, DUSP2, AARSD1, EIF3B, MRPL52, EMC10, TRUB1, NARS1, EBPL, MTA2, CAV2, XBP1, KLF3, HNRNPH2, MRPL41, HAUS6, PLEKHJ1, EIF2B5, ZBTB2, SLC25A3, MRPS7,
C3orf38, ZNF107, IL32, CDADC1, NME2, FTSJ3, VTA1, ZNF597, NRAS, MRM2, ITPA, COA7, SAV1, MPZL2, NAE1, TRMT5, ICA1, NOP16, TADA1, FAM120AOS, SLC3A2, DNAJC25, TXNDC5, DNAJB9, TMA16,
SLC18B1, FBXO38, TACO1, ATF3, DHRS4L2, UGDH, CCDC149, LEPROT, SAFB, MGST1, STK39, VMA22, PBX2, SMARCC1, INTS9, SF3B3, RACK1, TRIAP1, C2CD2, PRKAG1, MYBBP1A, FNDC3A, PTBP2, SLC43A3, NSF,
ABCC5, TIMCC, NCDN, DDHD2, DDX47, OXSR1, POLR1A, VANGL1, MRTO4, KCTD2, RAN, NUP85, ARPC1B, ARMCX5, MRPL40, MAGEB1, LRP12, SMG8, MRPL24, SENP6, NACA, NAP1L1, FASN, SLC30A6, SEC14L3,
RNF111, PRNP, MEPCE, BCAT2, MIURF, RNASEH2B, TBL2, ST20-MTHFS, UGCG, SUPT16H, DLEU7, GPD2, HNRNPD, WDR6, HMG20A, MAGED1, SRP72, REEP3, SRC, SLC39A1, TMEM177, POLR1D, RHBDD3, HIPK3, PUDP,
USP46, LRRC58, PTPRA, CNEP1R1, PPIE, SNRPF, UQCRB, TOMM34, GSTO1, LMNB2, RPAIN, TNIP2, GHITM, TRA2B, AKAP1, C1orf174, TGIF1, CRACR2A, RPS19BP1, MAP4K4, PRDX1, PDAP1, SMIM15, GPN1, SSBP1,
ALG5, MRPS5, RBM34, HNRNPAB, ZNF721, MRPL46, RBPMS, TRMT10C, WDR46, USP21, TRMT6, HAUS2, SH3RF1, ASTE1, BID, PTS, HPS1, SERPINB6, COIL, OGFOD3, ERAL1, KBTBD6, PQBP1, TMEM254, GNAI1,
BTG2, WDR18, ZNF653, NASP, DUSP3, RPS4X, PDCD2L, RPL21, ZNF655, UBA5, ATXN7L2, DHX38, FERMT1, CAMK2D, PHAF1, PAXBP1, SNX5, GYG1, PAPSS2, SP100, SEH1L, VPS54, CAPRIN1, SEPTIN2, GTF3C4,
POLR3G, COX20, MRPL48, MKKS, TEN1, SRSF10, FBXO28, NOP58, TOM1L1, ASPSCR1, MBNL1, CHCHD4, SERTAD1, WDR5, CCDC86, GPAT2, INO80D, KIF20A, LTV1, UTP15, AMPD3, MIER2, MRPL1, TIMM23, TUBB6,
ATP5PB, MAGOHB, TP53RK, PTRH2, GOLGA1
